# Transcriptome Regulated Arterial Aging GSE145972 1

Organism: Mus musculus
Source: Enrichr library RNAseq Automatic GEO Signatures Mouse
Set type: genes differentially expressed between conditions of a GEO RNA-seq study

Up-regulated or higher (250):
1700025G04Rik, 2310022A10Rik, Abat, Abcc8, Abhd17b, Ablim1, Abra, Adam17, Adamts17, Adamts4, Adamtsl4, Adgra3, Adgrd1, Adipor2, Adpgk, Agrn, Angptl2, Angptl7, Antxr1, Aoc3, Apba1, Aplp1, Arhgef7, Arid5a, Arl4a,
Asb2, Asb5, Astn2, Atf3, Atl2, Atrnl1, AU021092, Auts2, Azin1, Bambi, BC067074, Bche, Bex4, Blmh, Bmal1, Bmp6, C1qtnf6, Calcrl, Camk2b, Cav1, Cav3, Cbfa2t3, Ccdc80, Ccnd2, Cdh16,
Cdh18, Cdh2, Cdh6, Celsr1, Chst2, Cilp2, Clock, Cmtm6, Cobl, Col1a1, Col1a2, Col3a1, Col4a5, Col4a6, Col5a2, Col6a1, Col6a2, Crybg3, Csdc2, Ctxn1, Daam1, Dcakd, Dchs1, Dgcr2, Dhrs9,
Dio2, Dipk2a, Dnajb1, Dnajb4, Dner, Dpy19l3, Dusp10, Dync1li1, Dyrk2, Ece1, Edn1, Eln, Elovl5, Emb, Enpp3, Ephb1, Errfi1, Fbln2, Fbn1, Fgfrl1, Fgl2, Fitm2, Foxo1, Fras1, Fstl1,
Gal3st4, Galnt16, Galnt6, Gcat, Gem, Ghr, Gk, Gkn3, Glb1l2, Gpc6, Gpx7, Hacd1, Heg1, Cpd, Hs6st2, Hspa1a, Hspa1b, Hspa1l, Hspb6, Hspb8, Hyal1, Id1, Igf2bp2, Itga4, Itgb3,
Itm2a, Jund, Kcnc4, Kctd15, Klhl41, Kremen1, Leo1, Limch1, Lmcd1, Lox, Lpcat3, Lrp12, Lrrc8c, Map1a, Mapk6, Mdga1, Mfap4, Mfap5, Mme, Mmp16, Mpped2, Mpzl1, Mreg, Mrgprf, Muc4,
Mybpc2, Nfil3, Nnmt, Npas2, Npnt, Nrep, Nrk, Olfml2b, Optc, Or2t43, Otud1, Pank3, Pcolce2, Pde3b, Pde4d, Pdgfrl, Pdzd2, Pdzk1ip1, Phf10, Pi15, Pkdcc, Pkhd1l1, Pla2g5, Plagl1, Plxna4,
Ppp1r3b, Procr, Prrc1, Prrt4, Ptgfrn, Ptprf, Pwwp3b, Pxdn, Pmp22, Qpct, Rasl11a, Rasl11b, Rassf3, Rcbtb2, Rdx, Rgs7, Rhou, Rnft1, Rras2, S100a10, Sacs, Samd5, Scpep1, Scube3, Sel1l3,
Sema3c, Sfrp1, Sh3bgr, Shisa4, Slc16a10, Slc24a4, Slc25a34, Slc38a1, Slc4a4, Slit2, Smad1, Smtnl2, Snx18, Sparc, Srrm4, St3gal5, Stimate, Stk17b, Stom, Tanc2, Tenm3, Thra, Tm4sf1, Tmem108, Tmem141,
Tmem158, Tmem26, Tmem64, Tmtc2, Tmx1, Tnnt1, Tppp3, Trib1, Trp53bp1, Tyro3, Ubc, Uck2, Vipr1, Vstm2b, Vtcn1, Wdr95, Wnt5b, Xirp1, Xylt1, Ybx3, Ypel4, Zbtb21, Zdhhc2, Zfp423, Zim1

Down-regulated or lower (250):
Cacna1h, Tnfrsf11b, Mndal, Slc9b2, Lgals3bp, Sema3e, Gas7, Rnd2, Enpp2, Phf24, Tnfrsf21, Isyna1, Ankrd13b, Rasa4, Rhobtb2, Sbspon, Trim30a, Inf2, Dock3, Elapor2, Tmem176b, Ptgir, Dbp, Gm7336, Pcdh20,
Cpeb1, Mamdc2, Gm10476, Eno2, Slc6a6, Ifit3b, Dock10, Mlana, Maf, Alpk1, C3, Chrdl1, Vwa1, Cystm1, Gpr153, Fcgr3, Rasal2, Pianp, Sphkap, Rab11fip1, Opcml, Alox12, Klhl29, B4galnt1, Prkcb,
Serinc2, Psrc1, Adam22, Sgip1, Slc22a3, Trnp1, Ak4, Casp4, Mnt, Enpp5, Rasgrf1, Tcap, Gm7609, Aox3, Lbhd2, Ccl11, Map7d2, Rspo3, Csprs, Gabra3, Lgi3, Clec10a, Ccdc85b, Arhgef4, Dhx58,
Fgf2, Apod, Uchl1, Farp1, C2, Sdk2, Nxph3, Pak1, Rtn4rl1, Folh1, Tuba4a, Scn2b, Exoc3l4, Tceal6, Cd209g, Tmem200b, Arhgef6, Pla2g2d, Kifc3, Nfasc, Lum, Cacna2d3, Acsl6, Bid, Rapgef5,
Hsd11b1, Gria4, AC149090.1, Ibsp, Plekhh3, Fmnl3, Ccdc92, Ciart, Scn1b, Sox9, Mlph, Irak3, Agap2, Hmga1, Rgs7bp, Stk32b, Cd209a, Rspo1, Epb41, Efhd2, Capn13, Pltp, Cntn1, Ptchd4, Piezo2,
Cdc42bpg, Tubb3, Tafa1, Abr, Inmt, Sncg, AC133103.1, Trim2, Nceh1, Cd209d, Prkar1b, Ank1, Ngef, Siglec1, Mmp3, Rai2, Sv2a, Zfp385c, C1ra, Gcnt4, Cldn1, Ces1g, Scube1, Cd209f, Ric3,
Kif1a, Ifnlr1, Gprc5c, Etv5, Syp, Nkain2, Adamtsl5, Rims3, Vwc2, Cxcl12, Nol3, Slc6a17, Tef, Nhsl3, Myo7a, Sp140l2, Rab6b, Rgs17, Dzip1, Kcnj12, Arap2, Susd1, Bhlhe41, Prune2, Gpr146,
Fam241b, Lingo1, Shisa3, Etv1, Ftl1, Wnk2, Ighg2c, Cx3cl1, Nkd2, Samd14, Nlrc3, Tcf24, Cracdl, Rere, Tesc, Ifit3, Runx1, Igfbp2, Aoah, Tmem106a, Sdc3, Tigar, Osmr, Etv4, Adcy1,
Cbarp, Cpne7, Kcns3, Trdc, Dock5, Espn, Aox1, Tdrkh, Ttc7, Per3, Hlf, Sp110-ps1, Kcnd3, Hapln1, Arhgef26, Pdgfc, Cd209b, Crlf2, Gpnmb, Sh3bp1, Sparcl1, Ephx1, Epsti1, Slc8a3, Trpc4,
Doc2b, Slco2b1, Sned1, Mthfd1l, Sh2b3, Crispld1, Ngf, Adcyap1r1, Hvcn1, Zfp36l2, Cpxm2, Vill, Ccl8, Ccbe1, Pde4a, Klhdc8b, Fcgbp, Tns2, C1s1, Efemp1, Galnt14, Csmd1, Acan, Tmem176a, Ar

Study: GSE145972
